# AD-30-OK99_0.01uM

Organism: Homo sapiens
Source: Harmonizome dataset NIBR DRUG-seq U2OS MoA Box Gene Expression Profiles
Set type: drug perturbation
Association: gene-drug perturbation associations by differential expression of gene following drug perturbation
Measurement: gene expression by RNA-seq

Dose=0.01uM, 3-Isobutyl-8-(6-methoxy-isoquinolin-4-ylmethyl)-1-methyl-3,7-dihydro-purine-2,6-dione, Phosphodiesterase V (PDE5A) Inhibitors targeting PDE5A (Novartis, 9821924)

Increased expression (1):
RYR2

Decreased expression (2):
- SLC52A2 (solute carrier family 52 member 2)
- EMC4 (ER membrane protein complex subunit 4)

Link: https://pubchem.ncbi.nlm.nih.gov/compound/9821924
